# BRD-K83276573

Organism: Homo sapiens
Source: Harmonizome dataset LINCS L1000 CMAP Chemical Perturbation Consensus Signatures
Set type: small molecule perturbation
Association: gene-small molecule associations by differential expression of gene following small molecule perturbation
Measurement: gene expression by L1000 assay

Increased expression (203):
FEZ1 ASCC3 PNMA1 OR1D2 ADH5 NID1 PSME1 PCDHB6 MEST PCDHB13 KCNA10 BTN2A3P DAG1 RDH8 BCAT2 SAMHD1 PLA2G2E LMX1B SPANXD LIM2 ROBO4 KCNG2 GFRA3 ABCG4 CADM3
ADAMTS8 OLFML3 RPL7 ALDH3A2 CLDN16 GUCY1A2 IKZF4 DCBLD2 RHOA OAS2 ASPA SOCS2 PXN TIMM22 CASKIN2 CBX2 HOXC13 CARD8 TYMS PTGER4 PCDHB12 SEMA3B PPA1 FAM107A PACC1
SOHLH2 KANSL3 PDZD7 ATG3 MYL7 XPNPEP2 SLAMF7 IFITM1 MMP17 CDKL2 NCAPD3 DHX15 ANXA5 SNCA SORBS1 INO80D RNF4 TMPRSS5 CSHL1 MDFIC TAX1BP3 PHLDA3 SMTN IBA57 UBE2S
SPCS3 LGALS3BP TENM3 TRIM37 YES1 GSK3A TFAP2A MAPK7 GVINP1 ZDHHC7 ALPL IL22 CALCB NDUFS6 ITGAL NHLH1 KIR3DL3 ACTL7A NPPA CHRNE CSE1L TGM2 OXT RAMP2 ONECUT2
BRD3 DENND2A SLC30A9 DISC1 HSP90AB1 SRPRA CCNG1 ARFGEF1 RUNX1T1 NXPE3 SCN10A FBXW11 RAB35 PCDHB11 NYX POFUT1 UPK3B DRD5 MAL SYPL1 PIGZ ACTL6B SPON1 GNRH2 IFT54
GIMAP6 PIP4K2A NSD2 SEH1L LIPE SHBG TNNC1 C10orf95 SRY FOXN3-AS2 PRDX6 ELOC TLL2 IL33R WNT7A MPHOSPH9 MTERF3 GRAP NHLH2 ZFP64 GLDC TRH MCAM CRYBA4 HLTF
DKKL1 SLC22A7 RAP2B C5orf22 SV2C NPR3 ATN1 SLC17A6 IFI27 ANKRD40 PLSCR1 OPA3 TUBG1 OR2H1 NBN GEMIN7 TNFSF4 METAP1 GDF5 ATR SEM1 HEYL PLEKHA4 SYNGR4 NPR1
EBI3 TXNDC15 CCNE1 ARPC1B TRIP6 ATP10A KCNC3 UFM1 MEX3C CRISPLD2 PCP4 PARK7 WSCD1 SRGAP3 RTN2 NDC80 PTGDS CREB3L1 ETNK2 KIF3C VWA7 PCDHGA3 PAX2 NACC2 AURKB
ADGRE3 HLA-G SPINT3

Decreased expression (183):
ZNF395, GGA2, VEGFA, PTPRK, ARNT2, AGL, PAN2, RGS16, F12, IPO13, CD9, TSN, LTF, FKBP4, PPP1R3C, HTRA1, DUSP4, ARHGAP32, PHKA1, PER2, SLC16A10, TERF2, ANKRD49, RFNG, EGLN3,
POM121L9P, GABRB1, DDT, ITPR1, SNX13, TMED3, CIB1, ABCB7, PDK4, BSPRY, PLEKHA1, LRP5L, CEMIP, PMM2, PPFIBP2, PLEKHS1, IKBKB, CIAO3, EEF1AKMT3, AGFG2, GLOD4, TOP3B, DENND1B, MATCAP2, HRK,
ZC4H2, EHF, ZNF654, PRSS16, KRT32, COXFA4L2, DOP1B, BIRC3, SSPN, TSHR, CAPG, ANKRD6, SCIN, DYRK4, NUP62CL, ATP6V1F, MAGI2, SLC27A6, SAV1, VPS72, BID, LGALS9, PDE2A, GULP1, PCLO,
CGREF1, EIF4EBP1, MMP13, CIAO2B, CLEC5A, ZNF74, CSNK1D, SIDT1, MYB, CABIN1, TMC5, MFSD6, ADM, ALG13, ZNF273, MMP11, TREM1, TCEAL9, ACD, HK2, GLA, SOX30, IFNGR2, CATSPERB, FAT1,
ARHGAP22, TRIP11, PTK2B, DENND4C, MAP3K7CL, GEM, ACO1, PEF1, FAM13A, MZT2A, AMPD3, ZNF107, TFCP2L1, ANGPTL4, RNF186, BCO1, BCR, TNKS2, INHBA, ILF3, PIN4, ZDHHC4, SUSD5, NEIL1, ELMO3,
ADAT1, DIP2C, ZNF3, USP47, VPREB3, LRP2BP, COMT, GREM1, TMEM45A, ANO1, CORO7, PEX11A, IL1R2, CRIP1, EFNA3, EIPR1, CENPM, BLNK, CLMN, VPS33B, AHSA1, OAZ3, ANKH, BANP, MKLN1,
DEPP1, GTPBP1, DPY19L2P2, IGFBP3, EFNA4, PTPRF, PTGES3, NFKBIE, TOM1L1, RAB36, ZNF506, SMCO4, CHCHD2, PGK1, CTSZ, SHMT2, ARHGEF28, SERPINB5, TM6SF1, OSBPL1A, TP53AIP1, SLCO4A1, IL36R, TMEM248, QSOX1,
ELANE, IKZF2, CLEC4E, GK3, MRE11, CSF2RA, ARF3, KCNE4
